Gene list: 14d SST
Species: Rattus norvegicus
Database: Enrichr library TG GATES 2020
Set type: genes differentially expressed in rat or human cells and tissues after a compound
Resource: https://toxico.nibiohn.go.jp/english/

Genes (213):
Abca8 Abcb1a Abcd3 Abcg5 Abcg8 Abhd1 Abhd2 Ablim3 Acaa2 Acad11 Acat1 Acat2 Ackr3 Aco1 Acot1 Acot2 Acot3 Acot4 Acot9 Acsm2 Acss2 Actn2 Acyp2 Adam22 Adh4
Adig Aig1 Alas1 Aldh1a1 Anxa7 Apoa4 Aqp7 Atf5 B3gnt2 Bbs2 Bdh2 Bex3 Bhlhe40 Bmf Bmpr2 Capn5 Caprin2 Ccdc77 Cdc23 Cdhr2 Cdkl4 Cds1 Chchd6 Cidea Cldn10
Cmya5 Comp Cox7a1 Cpt2 Crat Crem Crot Csad Cyfip2 Cyp17a1 Cyp26b1 Cyp2j10 Cyp2j4 Cyp3a9 Cyp4a1 Cyp4a3 Cyp4a8 Cyp51 Dab1 Decr1 Decr2 Dennd1b Dimt1 Dio1 Dmac2l
Dpysl2 Dusp1 Ebna1bp2 Ech1 Eci1 Ehhadh Elovl6 Epcam Fbxo46 Fkbp5 Fnip2 Gde1 Gpx2 Gsta3 Gtf3c3 Hadhb Hdc Hibch Hivep1 Hmgn3 Hnrnpa1 Hsd17b7 Hsdl2 Hyal3 Hycc2
Icoslg Idi1 Inpp1 Klrg1 Lamc2 LOC100912093 LOC100912449 LOC102546992 Lrrn4 Lysmd2 Mab21l3 Mcm4 Me1 Mgll Mlh1 Mrpl50 Mrps27 Mt2 Mvd Mvk Nbn Nipal2 Nox4 Npdc1 Nr3c1
Nucb2 Obp3 Otub2 P2ry2 Pabpn1 Pak1ip1 Paqr9 Pcp4 Pcsk9 Pex11a Pex19 Phlda3 Pim3 Pip4p2 Pkib Pklr Pnn Ppm1k Prlr Psma7 Ptgfrn R3hdm2 Rab30 Rad54l2 Rapgef4
Raph1 Rbm39 Rbm5 Rcan1 Rdh11 Reps2 Rhof Rnf144b Ropn1l RPS4L Rt1-ec2 Rtn4 Rtp3 Rxrg S100a10 Sc5d Scap Serpina4 Serpina7 Sez6 Slc16a6 Slc22a5 Slc25a20 Slc30a3 Slc46a1
Slc4a4 Slc6a9 Slco1a4 Smim1 Smtnl2 Snx10 Sorl1 Sowahc Spin2b Spmip11 Spsb4 Sri Ssx2ip Stac3 Strbp Sult2a6 Sv2b Tardbp Tkfc Tmbim7 Tmem120a Tpst1 Trim36 Tspan13 Tstd1
Tusc3 Ubd Ugt2b34l1 Vcl Vnn1 Vwa8 Yars2 Zdhhc2 Zfp207 Zfp386 Zfp503 Znrf1 Zwint
